# PDK1_knockout_265_GSE42187

Organism: Homo sapiens
Source: Harmonizome dataset GEO Signatures of Differentially Expressed Genes for Kinase Perturbations
Set type: kinase perturbation
Association: gene-kinase associations by differential expression of gene following perturbation of kinase
Measurement: gene expression by microarray

Increased expression (300):
SUPT5H, LIPT2, NR1H2, MAX, BFAR, ARL14EP, BTG1, SYF2, TEKTIP1, MAPT, PI4K2B, KDM6A, RABAC1, WBP4, SLC38A2, HOXA13, RIPOR2, RPAP2, PITX1, PIM2, PPP3CC, BCLAF1, AP3S2, SLC28A3, RYK,
NECAP1, CLEC4A, PHF1, UBE2G1, SOCS6, BTG3, RAB34, BPNT2, IGF1R, YPEL3, OR5D16, DGUOK, HIGD2A, ATP6V1G2, SEMA4G, LZTS2, HPSE2, KCNB1, CAPZB, SUCLA2, PHB1, ABI1, DCAF5, OR52N4, SEC23B,
SLC39A13, TIGD2, CARHSP1, GABARAP, OXR1, CHST12, GCNT2, TAF1B, RBM12B, ZP2, EIF2S3, RPL9, RRAS, ABHD16A, TRAPPC3, TRAF6, ELAPOR1, HSD3B7, TRIM17, OR5M11, LAMP2, FOXJ3, NAPA, PDHA1, JADE1,
PPM1A, SELENOS, DCAF10, SDF2, RPL35, MED6, GNPTG, VCAM1, IGSF1, MFSD1, LY75, SACM1L, ELAPOR2, SERINC1, ATP8A2, RNF11, ELF1, TBP, GINM1, ROCK1, KLHL32, IRAK2, STX5, GRSF1, UBR3,
MATR3, HACD1, ATP6V1B2, NUP58, OGT, GK5, MTPN, PIGO, TLE3, APPL1, CLK2, GABRR1, OR52E2, ZFX, DNAJB9, IRS1, DSTYK, TAFAZZIN, SRRM4, RUNX2, SENP2, DNAJB6, CCDC150, DACH1, FBXO34,
EFNA5, TMEM59, SNAP47, ARSA, BTBD3, TMX3, BPIFA3, RAB5A, BMAL2, CHP1, P2RY2, MEIS2, RNF144B, SLC45A1, SLC27A2, MAFG, SNAP23, PTP4A2, EIF4E1B, MGAT5, WHR1, IFRD1, ETV1, CDKN1A, SLC25A18,
HBS1L, TMEM33, TMEM60, GNAL, PPP1R2, RPS4Y1, BICD1, SRPK2, FAM78B, RFX3, TGDS, TXNDC11, SLC25A27, ACTC1, MFN2, PKLR, OR8D2, ZC3H14, ETS1, YTHDF3, SDCBP, SHC1, NCLN, PLAA, ATL3,
SMIM14, PEX5, GNS, IRF2BPL, TRIT1, PLAGL1, SBDS, WDR45, VPS39, CNOT2, PTPN5, CALB2, WBP1L, SP9, KIF2A, TRIM23, KATNA1, PLXNA4, RICTOR, IFNA4, DYNC2I1, AMPD3, ETS2, NXNL2, ATG2A,
ZBTB37, UCN, YME1L1, NFAT5, F2R, EIF2S1, SAT1, GALNTL5, TXNDC17, EPS8L3, RHOD, MED7, ADIPOR1, RNASEL, CDKN1B, SCAMP4, OR6K2, CLCN7, SCAMP1, STYXL1, RNF10, PLA2G1B, TGFBR1, SLC6A11, SMIM8,
OR4Q3, TLK1, TSHB, ALDH2, KAT8, TBL1X, SYAP1, DAZAP2, EFHD2, SH3GLB1, DUSP1, RAB18, EIF5A2, ASCC1, RUSC2, RFFL, MAGI3, SULT1C3, UPP2, NFATC2, HOOK2, GNL1, SWT1, CR1L, ACSL6,
NFYB, CUL3, SLC23A2, CD47, ZC3H3, NCOA2, RFK, TBCA, UBASH3B, VWC2, FAS, UBXN10, EIF5, KLHL24, FURIN, HNRNPF, UGT2B7, CBLN2, UNC45A, CYBC1, FMO3, EGFL6, OR6C70, LPIN1, EXOC2,
OR5B12, NMNAT2, PRDM4, UBXN6, ITGAV, KIF3B, AEBP2, PPT2, TRIOBP, ASB6, LDLRAD4, STK11, TMPRSS6, OSBPL9, USP8, MAP2K4, ITGAD, FANCB, TSG101, PAFAH1B1, ACER2, ANGPT1, CLK4, NRBF2, SNX14

Decreased expression (300):
RFC2, TNFAIP1, SF3B5, ETFB, PPP1CA, DNAJB1, NAGK, DYNC1H1, PSMB4, DDO, INTS9, ASPHD2, MRPL47, CCDC80, CEP78, TPRKB, CHCHD2, STARD7, PSMC4, POLQ, EFTUD2, PRPF19, GNE, SUMO2, KLK3,
TUBA3E, ZNF174, ELP5, CENPT, PSMC2, MARS1, MRPL36, EI24, TFDP1, KDM1A, BLVRA, FOXE1, SLBP, FDXACB1, RGS12, IRAG2, PPP1R35, SF3A3, SYNPO2, ANKRD53, PREP, NAP1L4, RPS12, BLOC1S5, POP4,
RPL23, NFATC2IP, EMC6, DMAC1, DDX1, HJURP, KLK14, EIF4A3, GFRAL, SLC71A1, SCGN, OR13D1, NAGPA, CPSF1, PUS7, CDK2, USP39, DCK, PSMC3IP, COX20, PSMB6, KRAS, SUDS3, KCNV1, DDX3Y,
PFDN1, TSEN34, CDC6, H1-10, GNPAT, HCFC1, ERG28, BOLA1, MARCHF3, GPX6, ALAD, P2RY4, NANS, LSM2, SSR2, AVEN, RASSF8, BOP1, FTH1, EIF4H, UBAP2, CTNNBL1, DR1, CPNE3, STAT5B,
SKA1, FASTKD1, DIABLO, HDAC3, CSNK1G2, RBM4B, TXNL1, PHF6, AP5Z1, ZCCHC17, VRK2, INTS1, SFTPA1, PSMD7, FAM216B, TRPM5, TRMO, PLIN5, NSMCE1, CUTA, SLC35A4, ETV6, LRRN4, PSMG2, PURB,
KDM5D, LIN54, CYP27B1, SYTL2, TUBGCP2, ABITRAM, TPK1, HNRNPM, PRPS1L1, ATP5MC1, CABP7, NDUFC1, PARS2, MRPL48, ESRRG, THYN1, PLTP, HIKESHI, TMEM256, HMGCS1, PTBP1, ADCY8, NLN, RALA, STAB1,
MOV10L1, NEFL, POLDIP2, MRPL14, CETN3, CNTLN, CD8A, TUBG1, IGSF5, OPRL1, EXOSC7, ATP2B2, MAGED2, MORN2, LSM6, POLD2, SEPTIN9, RHOBTB2, PCCA, SKA2, DBT, ZRSR2, FMOD, ZBTB8A, SEC13,
MRPL50, TOP3A, MAD1L1, SLC35G6, EPPIN-WFDC6, CDK16, TUBA4A, TAF11, XPO4, PASK, SSX2IP, PSMD13, PPP1R11, ATMIN, ATRIP, TBC1D2B, PNLIPRP2, NASP, MLXIP, HSD11B2, NME1, RLN3, TMEM208, TLN2, SZRD1,
TRIR, ZBTB9, HACL1, NDUFAF1, CTNNAL1, APLN, VCP, TTC24, STYK1, WWP2, GTF3C6, RTCB, GDAP1L1, ECD, CYP3A5, ZNF398, HEATR3, DNAJC19, CLMB, OR7G2, ALG14, DNMT3A, UMPS, NENF, BCCIP,
DDX41, GABRB2, NELFB, PIGK, HSD17B12, NDUFS8, DPP6, TSEN15, GSS, TAFA3, ZMAT5, CACNA1G, FADD, JPT1, KCNA5, OR1L6, HAUS2, PGP, EYA3, HCN3, ACOX1, MCM3, PPP1R13B, SLC30A3, ZDHHC16,
VIL1, PHB2, GLO1, FAAP20, RAB30, CTC1, BRCA2, SLC9A9, ME2, LYZ, TGS1, OLFM3, ELAC2, MMS22L, NUP107, DHX9, PSMA5, SREBF2, CDC42SE2, RPA3, ZMYM3, UPB1, HNRNPA2B1, ZNF462, MYBL2,
POLR3E, SLC9A4, RPA2, UNG, RPL3, TSC2, TUBB4B, APMAP, FSCN1, BHMT2, TFPT, CDCA7, SIKE1, NUFIP1, OR5H14, COX6B1, GMDS, WASF3, SLAMF1, YDJC, RBM10, TAMM41, DDX56, PAPSS1, NCBP3

Study: GSE42187
Link: http://www.ncbi.nlm.nih.gov/geo/query/acc.cgi?acc=GSE42187
